Gene set: CPC010 HA1E 6H-homoharringtonine-10.0
Species: Homo sapiens
Database: Enrichr library LINCS L1000 Chem Pert
Set type: genes differentially expressed after treatment with a drug or compound
Resource: https://clue.io/

Up-regulated or higher (60):
- ABCF2 (ATP binding cassette subfamily F member 2)
- ADAMTS7 (ADAM metallopeptidase with thrombospondin type 1 motif 7)
- AGL (amylo-alpha-1,6-glucosidase and 4-alpha-glucanotransferase)
- AMDHD2 (amidohydrolase domain containing 2)
- AP2S1 (adaptor related protein complex 2 subunit sigma 1)
- APOE (apolipoprotein E)
- ARID4B (AT-rich interaction domain 4B)
- ARID5B (AT-rich interaction domain 5B)
- ARMH3 (armadillo like helical domain containing 3)
- ARSD (arylsulfatase D)
- ATAD3A (ATPase family AAA domain containing 3A)
- ATXN10 (ataxin 10)
- ATXN7L1 (ataxin 7 like 1)
- B4GALT3 (beta-1,4-galactosyltransferase 3)
- BCLAF1 (BCL2 associated transcription factor 1)
- C11orf71 (chromosome 11 open reading frame 71)
- CASP1 (caspase 1)
- CASP10 (caspase 10)
- CCDC59 (coiled-coil domain containing 59)
- CD44 (CD44 molecule (IN blood group))
- CERS4 (ceramide synthase 4)
- CIAO3 (cytosolic iron-sulfur assembly component 3)
- CTRL (chymotrypsin like)
- DDB1 (damage specific DNA binding protein 1)
- DDR2 (discoidin domain receptor tyrosine kinase 2)
- DDX28 (DEAD-box helicase 28)
- DHRS12 (dehydrogenase/reductase 12)
- DNAAF2 (dynein axonemal assembly factor 2)
- DNAJA3 (DnaJ heat shock protein family (Hsp40) member A3)
- EED (embryonic ectoderm development)
- EHD3 (EH domain containing 3)
- EIF4EBP2 (eukaryotic translation initiation factor 4E binding protein 2)
- EPHA3 (EPH receptor A3)
- FAM149B1 (family with sequence similarity 149 member B1)
- FRAT1 (FRAT regulator of Wnt signaling pathway 1)
- GABRG2 (gamma-aminobutyric acid type A receptor subunit gamma2)
- GPR107 (G protein-coupled receptor 107)
- GYPA (glycophorin A (MNS blood group))
- HFE (homeostatic iron regulator)
- HNF4G (hepatocyte nuclear factor 4 gamma)
- HOMER2 (homer scaffold protein 2)
- IL13RA1 (interleukin 13 receptor subunit alpha 1)
- JPT2 (Jupiter microtubule associated homolog 2)
- KCNK5 (potassium two pore domain channel subfamily K member 5)
- KRT10 (keratin 10)
- MYOZ2 (myozenin 2)
- NABP1 (nucleic acid binding protein 1)
- NR1H2 (nuclear receptor subfamily 1 group H member 2)
- PRCP (prolylcarboxypeptidase)
- PSMA7 (proteasome 20S subunit alpha 7)
- PTMA (prothymosin alpha)
- PTPRF (protein tyrosine phosphatase receptor type F)
- PWP1 (PWP1 homolog, endonuclein)
- RGS2 (regulator of G protein signaling 2)
- SYK (spleen associated tyrosine kinase)
- TMCO1 (transmembrane and coiled-coil domains 1)
- UBE2C (ubiquitin conjugating enzyme E2 C)
- UBQLN2 (ubiquilin 2)
- UTP14A (UTP14A small subunit processome component)
- VAPB (VAMP associated protein B and C)

Down-regulated or lower (79):
PPID, DBR1, CRTC3, HLTF, EML3, PPIB, IGF2R, PDE4DIP, LIMCH1, KCNMA1, ALDOB, FEV, NRF1, EID1, EVI5, ADA, CRY2, AICDA, DKK3, FBLN2, PKLR, PHC1, CD6, KANSL1L, AGRN,
HSPH1, EIF3A, IL17RC, GABRP, NUP133, BMP3, ZNF329, RFC5, PSMB8, B4GALT7, MLN, ASF1A, TGM1, BLOC1S1, PPIC, HBS1L, DKC1, ERG, ZNF451, BBS4, RGS5, ITSN1, RETREG2, TP53BP1, PTPN13,
DOCK6, ACAA2, BLNK, POLR2K, GFPT1, KAZALD1, SIKE1, AGER, COPB2, PSG3, HSPG2, DPT, EPOR, HMGN5, RPL18, CHN2, ACOX1, CLEC4E, USP14, IQSEC3, HFE, DNAJB1, HESX1, ERAL1, C2orf68,
TGFB2, EPS15, CENPC, FXYD7
